Organism: Rattus norvegicus
Source: Enrichr library DrugMatrix
Set type: genes differentially expressed in rat or human cells and tissues after a compound
Resource: https://ntp.niehs.nih.gov/drugmatrix/

Up-regulated or higher (407):
Slc35f5, Srsf11, Slc7a9, Dut, Gpx3, H2az2, Rnf139, Hopx, Rps17, Rbm8a, Clk3, Mecp2, Mmp14, Plcl2, Prim1, RGD1564906, Txn1, Lsm8, Cenpt, Tmpo, Phospho1, Mpp1, Micos10, Acyp1, Smad5,
Bst1, Sar1b, Serf2, Luc7l2, Alad, Copb2, Zmat2, Capg, Ddx39a, Col1a1, Fam32a, Gclm, Wdr45, Nudt21, Serp1, Urah, Atp6v0b, Nit1, Tap1, Kansl3, Ywhag, Ndufb7, Hmox1, Tk1, Cmtr1,
Limd2, Ybx1, Rsad2, Bcl7c, Adora1, Gadd45a, Eif3g, RGD1561181, Fuca1, Ostf1, Psme1, Psmc4, Sdhb, Rbm3, Amfr, LOC689601, Mybl2, Eif2s1, Urm1, Nop53, Dalrd3, Gclc, Pgam1, Pik3cd, Gtpbp2,
Vps29, Smpdl3a, Rrm1, Zc3hc1, Rps15, Commd8, Npm1, Ccdc12, Mpst, Sub1, Maf1, Gar1, Atg101, Spc24, Txnip, Anapc11, Atp6v1c1, Brpf1, Tuba1b, Kcnj5, Tnpo3, Ptgds, Cc2d1b, Ppa1, Ucp2,
Tmem256, Sparc, Rasa3, RT1-Da, Lsm12, Puf60, Dkc1, Rpl39, Psmd13, Tmem222, Tsc22d1, Ptpa, Ube2r2, Psmd4, Ezr, Bms1, Pgap6, Ube2v2, Tatdn2, LOC120102456, Ap2m1, Mcm4, Tmem147, Gtf2b, Ppp1ca,
Srsf5, Smim29, Arl4a, Sppl2b, Taldo1, Hemgn, Lamp1, Hbs1l, Pnpla2, Slc16a1, Mgmt, Prpf4b, Gda, Iah1, Rraga, Dek, Jup, Mob2, Tfdp1, Adra1b, Hmbs, Lamtor2, Alox15, Ccnl1, Hnrnpa1,
RT1-DMb, Atp1b3, Gmfg, Ncaph2, Lgals3, Spp1, Kmt5c, Cma1, ARD1, Prdx1, Rpl32, Cdc42, Nsun2, Arpp21, Sod1, Lgals3bp, Tmem134, Abcf2, Sdf2l1, Ca2, Ebf1, Psmb3, C1qa, Chtopl1, Sert1,
Sdhd, Fbxo9, Dhrs1, Mcpt4, RGD1565157, P2ry2, Naxe, Kansl2, Laptm5, Rpp30, Cstb, Ubl4a, Furin, Slc66a2, Rac1, Cib1, Hipk1, Psme4, Ptpn18, Clns1a, Acta2, Atf6b, Rnf10, Kcnn4, Rps5,
Capn7, Isca1, Pcolce, Polr2c, Tpt1, Exosc4, Bcas2, Eef1g, Prex1, Dmac1, Atp5mf, Ccr5, Pglyrp1, Rps20, Eif4ebp1, Dynll1, Fermt3, Vim, Slc25a4, Mcpt1, Rpl13a, Lrg1, Msrb1, Akr1a1, Kel,
Lcp1, Ncln, Rhcg, Gstp1, Fbxw5, Tln1, Snrpb, Tgfbr2, Cycs, S100a4, Acp5, Shisa5, Abcb10, Rps3a, Rpl35a, Tmem223, Lbr, Irak1, Lypla2, Ccs, Psmb7, Tnip1, Cox7a2l, Tubb5, Cyb5a,
Anapc15, Cpsf4, Map2k5, Coxfa4l3, Cd36, Ndufa5, Btf3, Ccdc22, Slc25a3, Cdkn3, Calm2, Rps7-ps20, LOC685020, Ube2b, Nisch, Tmcc2, Dpp7, Zfp418, Nme1, Synj1, Sft2d1, Nubp1, Nxt1, Cisd1, Srgn,
Yrdc, Bap1, Lsp1, Nkg7, Tbc1d2b, Unc93b1, Npc2, Mvd, Bsg, Psmb4, Cnn2, Cnot8, Memo1, Ndufb8, Ciao2a, Farsb, Rab4b, Septin2, Mfn2, Galnt2, Eif4a1, Tlnrd1, Aif1, P2rx7, Hprt1,
Copz1, Kifc1, Hspa5, Mast3, Ubqln1, Nudt4, Dnmt1, Pttg1ip, Creg1, Ndufs7, Pcyt1a, Fam89b, Asic3, Gadd45gip1, Ca3, Trir, Mrfap1, Lamtor1, Rpl29, Fmnl1, Rpl21, Stx4, Ewsr1, Lrpap1, Bsdc1,
Ppp1r9b, Degs1, Swi5, Gata1, Ctsh, Adra1d, Git2, Dnase1l3, Rnf114, Arpc1b, Ypel3, C18h18orf32, Map4k2, Tmem14c, Mrpl17, Ifit1, Mrpl53, Cs, Zfx, Jtb, Csrp1, Bach1, Minpp1, Khk, Ppp3ca,
Cdr2, Mtch2, Apoe, Erp29, Rab11a, Usp3, Ube2l6, Gypc, Sae1, Pts, Ccdc47, Fcna, Mvk, Emc3, Lyz2, C5ar1, Pycard, Atp5f1d, Sap18, Trak2, Psmd3, Rps10, Eif3h, Diaph1, Arhgap45,
Ccne1, Glul, Cdca8, Mrps35, Rpl12, Apoa1, Acsl4, Rpia, Fbl, S100a9, Hnrnpf, Stmp1, Cpeb4, Prcc, Bag6, LOC100910973, Psmb9, Gtf3c5, Prkag1, Ppp1cc, Arf5, Baz1b, Eef1b2, Ttc1, Mxd3,
Alox5ap, Ythdf1, Mgst1, Orm1, LOC685548, Lamtor4, Mat2b

Down-regulated or lower (193):
Acta1, Actl6a, Adora3, Agk, Akt1, Akt2, Alas2, Ankrd10, Ankrd13c, Anp32e, Anxa1, Ap1s2, Arhgap4, Arid2, Asxl1, Atp5f1a, Atp6ap2, B3GNT1, Banf1, Bcap31, Bnip3l, Bpgm, C1qc, Capn15, Ccl6,
Ccna2, Ccng1, Cd53, Cdk1, Cdk11bl1, Cdk19, Cfl1, Chst10, Clec4a3, Clk4, Cndp1, Cnot10, Cnot9, Cops9, Csde1, Ctbp1, Ctla2a, Ctnnal1, Cxcl12, Cxxc5, Dapk1, Deaf1, Dennd5a, Dnajc24, Dohh,
Dusp2, Dusp7, Echdc2, Eif5b-ps1, Emc10, Exoc3l4, Faap24, Fcnb, Fech, Fgl2, Flna, Gabpb1, Gars1, Ggh, Ghdc, Glcci1, Glod5, Gpbp1, Gsta2, H1f0, HIAT1, Hmga2, Hmgb2, Hmgn3, Hnrnpm,
Hp1bp3, Hrg, Hspa8, Ibsp, Igfbp5, Inhbe, Jchain, Katnbl1, Kcna2, Lcn2, Ldha, Lig4, LOC100912041, LOC366772, Lrba, Lsm14a, Lsm5, Mdh2, Med1, Med20, Mgat3, Mier1, Mknk1, Mmp2, Mrps5,
Msl2, Mta2, Nfe2, Nipsnap3a, Nlgn2, Nptxr, Nup93, Ogt, Pabir1, Papss1, Pdlim1, Pecr, Phb2, Pkd2, Pklr, Plac8, Pld2, Popdc2, Ppp1cb, Ppp2r5c, Ppp4r3a, Prc1, Prdx2, Prf1, Prph,
Psma4, Ptprj, Rabep1, Racgap1, Rai14, Rgr, Rhoc, Rhog, Rpl10, Rpl23, Rpl6, Rps6, Rrp1, Rrp7a, Scn4a, Sdcbp, Selenof, Septin5, Serpini2, Sf3b3, Slc30a9, Slc6a18, Slc7a7, Slpi, Smco4,
Snw1, Son, Spon2, Spop, Sptbn1, Stk10, Stk38, Stmn1, Stradb, Stt3b, Sumf2, Supt16h, Tacr1, Tagln2, Tbce, Tcp1, Tfrc, Tgfbr1, Thada, Thpol1, Tmed10, Tmed9, Top1, Tor1aip1, Tpm4,
Tprg1l, Trappc13, Ttyh3, Tubb4b, Tyrobp, Uba2, Ubald1, Uhrf2, Urod, Vdac2, Vdac3, Vps51, Wdr1, Xpo1, Ybx3, Ywhah, Zfand6, Zswim8

Gene list: Famciclovir-112 mg/kg in Saline-Rat-Bone marrow-0.25d
